Organism: Homo sapiens
Source: Harmonizome dataset Tahoe Therapeutics Tahoe 100M Perturbation Atlas
Set type: drug perturbation
Association: gene-drug perturbation associations by differential expression of gene following drug perturbation
Measurement: gene expression by RNA-seq

Increased expression (100):
- DLG1 (discs large MAGUK scaffold protein 1)
- LOXL2 (lysyl oxidase like 2)
- TSC22D1 (TSC22 domain family member 1)
- GPRC5A (G protein-coupled receptor class C group 5 member A)
- PODXL (podocalyxin like)
- ESYT2 (extended synaptotagmin 2)
- HELZ (helicase with zinc finger)
- FTH1 (ferritin heavy chain 1)
- PRKRIP1 (PRKR interacting protein 1)
- TANC2 (tetratricopeptide repeat, ankyrin repeat and coiled-coil containing 2)
- CCNL1 (cyclin L1)
- FOSL1 (FOS like 1, AP-1 transcription factor subunit)
- NDRG1 (N-myc downstream regulated 1)
- FNIP1 (folliculin interacting protein 1)
- SETD5 (SET domain containing 5)
- SRGAP1 (SLIT-ROBO Rho GTPase activating protein 1)
- YEATS2 (YEATS domain containing 2)
- POM121C (POM121 transmembrane nucleoporin C)
- ADNP (activity dependent neuroprotector homeobox)
- ITGB4 (integrin subunit beta 4)
- PPP2R2A (protein phosphatase 2 regulatory subunit Balpha)
- SLC38A2 (solute carrier family 38 member 2)
- AMBRA1 (autophagy and beclin 1 regulator 1)
- P4HB (prolyl 4-hydroxylase subunit beta)
- HIVEP3 (HIVEP zinc finger 3)
- CTTN (cortactin)
- PFKFB4 (6-phosphofructo-2-kinase/fructose-2,6-biphosphatase 4)
- RPL6 (ribosomal protein L6)
- BAZ2A (bromodomain adjacent to zinc finger domain 2A)
- BIRC2 (baculoviral IAP repeat containing 2)
- EFNA5 (ephrin A5)
- SPATS2L (spermatogenesis associated serine rich 2 like)
- EPB41 (erythrocyte membrane protein band 4.1)
- PLIN3 (perilipin 3)
- PYGB (glycogen phosphorylase B)
- BEGAIN (brain enriched guanylate kinase associated)
- OGT (O-linked N-acetylglucosamine (GlcNAc) transferase)
- GOLPH3 (golgi phosphoprotein 3)
- PLOD1 (procollagen-lysine,2-oxoglutarate 5-dioxygenase 1)
- FAM13A (family with sequence similarity 13 member A)
- IFIT2 (interferon induced protein with tetratricopeptide repeats 2)
- NT5DC3 (5'-nucleotidase domain containing 3)
- LUC7L2 (LUC7 like 2, pre-mRNA splicing factor)
- SNX3 (sorting nexin 3)
- RNF145 (ring finger protein 145)
- LGALS3 (galectin 3)
- SFXN1 (sideroflexin 1)
- DSTN (destrin, actin depolymerizing factor)
- RNF149 (ring finger protein 149)
- MXI1 (MAX interactor 1, dimerization protein)
- TAF15 (TATA-box binding protein associated factor 15)
- ZFR (zinc finger RNA binding protein)
- CDK19 (cyclin dependent kinase 19)
- TRERF1 (transcriptional regulating factor 1)
- URI1 (URI1 prefoldin like chaperone)
- FAM117B (family with sequence similarity 117 member B)
- DIP2A (DIP2 acetate--CoA ligase A)
- KLC1 (kinesin light chain 1)
- AVL9 (AVL9 cell migration associated)
- ITPR3 (inositol 1,4,5-trisphosphate receptor type 3)
- UBE2B (ubiquitin conjugating enzyme E2 B)
- KLF10 (KLF transcription factor 10)
- CD109 (CD109 molecule)
- PHYKPL (5-phosphohydroxy-L-lysine phospho-lyase)
- ENO2 (enolase 2)
- ATN1 (atrophin 1)
- N4BP1 (NEDD4 binding protein 1)
- NECTIN2 (nectin cell adhesion molecule 2)
- MAPK1 (mitogen-activated protein kinase 1)
- MLLT10 (MLLT10 histone lysine methyltransferase DOT1L cofactor)
- WDR20 (WD repeat domain 20)
- NBPF15 (NBPF member 15)
- GOLGA4 (golgin A4)
- MBTD1 (mbt domain containing 1)
- GPT2 (glutamic--pyruvic transaminase 2)
- CFAP96 (cilia and flagella associated protein 96)
- BTF3L4 (basic transcription factor 3 like 4)
- DNAJC7 (DnaJ heat shock protein family (Hsp40) member C7)
- ARID3A (AT-rich interaction domain 3A)
- MAP4K5 (mitogen-activated protein kinase kinase kinase kinase 5)
- PDPR (pyruvate dehydrogenase phosphatase regulatory subunit)
- SH3GLB1 (SH3 domain containing GRB2 like, endophilin B1)
- SPPL3 (signal peptide peptidase like 3)
- NPHP3 (nephrocystin 3)
- RARS2 (arginyl-tRNA synthetase 2, mitochondrial)
- SINHCAF (SIN3-HDAC complex associated factor)
- NR2F1 (nuclear receptor subfamily 2 group F member 1)
- BRWD3 (bromodomain and WD repeat domain containing 3)
- NEMF (nuclear export mediator factor)
- COPG1 (coat protein complex I subunit gamma 1)
- OTUD5 (OTU deubiquitinase 5)
- PALM (paralemmin)
- QRICH1 (glutamine rich 1)
- SSU72 (SSU72 homolog, RNA polymerase II CTD phosphatase)
- TRA2B (transformer 2 beta homolog)
- ELP2 (elongator acetyltransferase complex subunit 2)
- VPS26C (VPS26 endosomal protein sorting factor C)
- CAMKK1 (calcium/calmodulin dependent protein kinase kinase 1)
- TMEM263 (transmembrane protein 263)
- DFFA (DNA fragmentation factor subunit alpha)

Decreased expression (100):
VIM, GAPDH, HSP90AB1, TMSB10, HSPA5, UBC, TM4SF1, MT2A, HSP90B1, DST, LOC112694756, TP63, AHNAK, ENO1, LDHA, PSD3, NPM1, TXNRD1, CD44, HSP90AA1, HNRNPA2B1, JUN, SCD, RPS27A, EEF2,
CANX, APP, RPL23, SPAG9, DNAJC5, ERRFI1, HSPA9, BIRC3, MT1X, SET, IMMP2L, HNRNPU, GBE1, EIF4A1, PDIA4, CXCL8, SDC4, ARHGAP5, PGK1, YBX1, HSPD1, PHLDA1, PCBP2, APLP2, PABPC1,
PRRC2C, POTEF, DYNC1H1, PARP14, SFPQ, HSPA8, SOD2, USP34, EMP1, EIF4A2, USP9X, IPO7, PKM, HMGB2, VMP1, PDE10A, ASAP1, S100A6, NAP1L1, ERO1A, ITGB1, PRKDC, TPT1, SEPTIN7, DNER,
RBM39, ZEB1, SPDYA, SP100, TMSB4X, MT1E, VCL, NUCKS1, KDM3A, NEK10, CTNNA1, RASSF8, TRIP12, SMC4, CMIP, KMT2E, CADM2, RAD51B, ZSWIM6, PTP4A2, MCL1, EEF1G, MYH9, BZW1, SQSTM1

Gene list: Fostamatinib (disodium hexahydrate)_MIA PaCa-2
Fostamatinib (disodium hexahydrate) perturbation in MIA PaCa-2 cell line (Tahoe Therapeutics)
